CPC008 HCC515 6H-ncgc00182357-01-10.0
Homo sapiens, Enrichr library LINCS L1000 Chem Pert

Set type: genes differentially expressed after treatment with a drug or compound
Resource: https://clue.io/

Up-regulated or higher (56):
AASS ABCA4 ACD ADAMTS8 ADCY2 ALDOB AMT AMZ2 ANKRD12 APMAP ASRGL1 BSPRY CASKIN2 CCHCR1 CD81 CDC14B CDH3 CDHR1 CDV3 CEP76 CLN3 CPD CRBN DICER1 DNAI2
EDA EP300 ERLIN1 ESR1 HLA-DRA HSP90B1 HSPH1 HTR5A IGHM INF2 INVS LMO4 LOXL1 NR0B1 NR0B2 NREP PAX4 PHGDH PKLR PLCE1 PMM2 POLD4 PTK2B SH3BP5 SMC1A
SYNGR3 TADA3 TANK TMEM230 UTP14A ZNF586

Down-regulated or lower (47):
- ADCK2 (aarF domain containing kinase 2)
- GM2A (ganglioside GM2 activator)
- YME1L1 (YME1 like 1 ATPase)
- CEP135 (centrosomal protein 135)
- CRLF1 (cytokine receptor like factor 1)
- KIAA0319L (KIAA0319 like)
- ATXN2L (ataxin 2 like)
- FUT9 (fucosyltransferase 9)
- DDX49 (DEAD-box helicase 49)
- ANAPC5 (anaphase promoting complex subunit 5)
- RRN3 (RNA polymerase I transcription factor RRN3)
- ACO2 (aconitase 2)
- SHTN1 (shootin 1)
- AOAH (acyloxyacyl hydrolase)
- HBS1L (HBS1 like translational GTPase)
- CYP2A6 (cytochrome P450 family 2 subfamily A member 6)
- ISL1 (ISL LIM homeobox 1)
- CALY (calcyon neuron specific vesicular protein)
- FSTL3 (follistatin like 3)
- GFPT1 (glutamine--fructose-6-phosphate transaminase 1)
- APOOL (apolipoprotein O like)
- BRD4 (bromodomain containing 4)
- ECPAS (Ecm29 proteasome adaptor and scaffold)
- ACOX1 (acyl-CoA oxidase 1)
- APRT (adenine phosphoribosyltransferase)
- ABCD3 (ATP binding cassette subfamily D member 3)
- PRKCI (protein kinase C iota)
- SMYD3 (SET and MYND domain containing 3)
- DUSP7 (dual specificity phosphatase 7)
- NPM1 (nucleophosmin 1)
- CCKBR (cholecystokinin B receptor)
- AP3S2 (adaptor related protein complex 3 subunit sigma 2)
- EPB41L1 (erythrocyte membrane protein band 4.1 like 1)
- ALMS1 (ALMS1 centrosome and basal body associated protein)
- PLSCR1 (phospholipid scramblase 1)
- CCDC40 (coiled-coil domain 40 molecular ruler complex subunit)
- CCDC33 (coiled-coil domain containing 33)
- GABBR2 (gamma-aminobutyric acid type B receptor subunit 2)
- ACTG1 (actin gamma 1)
- CPNE6 (copine 6)
- COX7C (cytochrome c oxidase subunit 7C)
- AREG (amphiregulin)
- PAGR1 (PAXIP1 associated glutamate rich protein 1)
- ATF4 (activating transcription factor 4)
- IL1R1 (interleukin 1 receptor type 1)
- GATA3 (GATA binding protein 3)
- CPA2 (carboxypeptidase A2)
